Set: CPC016 MCF7 24H-ro 31-8220 mesylate-10.0
Species: Homo sapiens
Database: Enrichr library LINCS L1000 Chem Pert
Set type: genes differentially expressed after treatment with a drug or compound
Resource: https://clue.io/

Up-regulated or higher (116):
APOC4, ITGA2B, NOX4, CLOCK, ALDH3A2, IFT81, GJD2, ATXN2L, ST8SIA3, INO80B, IGF2R, ASAP2, PRG4, HUNK, COLGALT2, MAGOHB, ID4, CCL17, EID1, KNL1, PRR16, BRD3OS, CHD8, KERA, KDM4A,
ADARB1, OR2J3, DICER1, LHCGR, FGA, ALOX5AP, CAPN10, PTPN22, SMC3, ARHGAP22, NTRK2, ISG20L2, COMMD8, ALG12, ALDH1A3, GDF3, DDX31, KCND3, TBC1D1, H4C3, KCNQ2, HMOX1, PRDM5, ITGB5, TDRD3,
SASH3, JUN, CEP76, ATOSB, SIGLEC8, HBB, IDH3G, SPIDR, OSBPL7, COPE, IFNW1, PRPF18, ARHGAP19, HNRNPA3, IL22RA1, CDC14A, ERBIN, HAX1, PPP1R13L, PHC1, DNAJC6, DYRK2, RAB11A, HUS1, DDX28,
SHTN1, NFATC4, CCND2, CA4, PLCE1, CLCNKB, IPPK, WFDC8, TCF12, DTX2, PRDM9, ZNF83, CPD, RADX, DPT, IGFALS, YIPF1, PPP2R5D, CD163, ID3, PTGDR, ULK2, CD3E, TEAD3, MAB21L1,
MTCL2, ITCH, MTCL1, PTMA, PTPRC, NR0B1, LILRB3, BBIP1, NR0B2, SYNRG, MIS18A, QPCTL, SNHG32, PPFIBP2, IER3IP1, APMAP

Down-regulated or lower (139):
COL19A1, GALNT7, GJB1, GTF3C2, STAT5B, ACAT1, CPSF1, DFFA, MAP4K4, GDPD5, CMKLR1, KIF14, H2BC5, GTF2E2, RPN1, ESRRA, TMCO1, INPP1, AGK, DSP, CARMIL1, GPX7, SPAG7, AFM, EPHA3,
CCNT2, SMNDC1, JMJD6, ASMT, ARL1, CSF3, SLC25A14, CCT8, CNIH1, CAPRIN1, GPATCH2, USP14, ABCD2, CENPC, DEGS1, ARID5B, SORBS3, GNPDA1, CRY1, CD6, CD47, B3GNT1, COPB2, GGTLC2, CCN2,
ADCK2, HFE, CD3G, PCM1, PTPRK, PLAAT1, GNA12, HOXA10, ATP2C1, ARIH2, SIRAL2, EML3, FBXO11, GHRHR, ZNF287, ATXN7L1, DENR, LIPA, CNTLN, ATP8B4, FKBP4, ANKRD36BP2, COMT, ARHGAP28, AUH,
CD4, CNOT4, POP4, ZNF586, BAD, CTSD, HLTF, CYP20A1, TSPAN3, RHOV, CSH1, CBR3, ANXA5, HOXD10, NPEPL1, FAM186A, ELF5, HADHB, ARAP2, CA12, DNAI2, HNRNPDL, ERAP1, GBE1, HAND2,
PIN1, HARS1, BABAM2, NXT1, COL5A1, DYRK1B, KLF9, CASKIN2, CAPNS1, ASIC2, ASB1, DDX19A, BAHD1, BMS1, MYL9, ADGRB1, C2CD2, HEMK1, NUSAP1, GNAS, FOS, DAXX, ZC2HC1C, CHD3, DENND3,
RALA, OXCT1, ETFB, CASP10, IPO13, PHGDH, FBXO46, ARHGAP25, HROB, ERBB3, NNT, BRF2, ELK4, GOLGA7
